Organism: Homo sapiens
Source: Enrichr library Sciplex Drug Perturbation Signatures 2025
Set type: genes differentially expressed after treatment with a drug or compound
Resource: https://jaspar.elixir.no/

Up-regulated or higher (499):
IGF1R, RPS13, BCAP29, SSBP2, DENR, TOM1L2, STMN1, ANKRD13C, OGDH, DOP1B, PRR14L, POLR2J3, GDF15, PPP4R2, SLC25A40, WDHD1, BAZ2B, PRKAR2A, PKM, INSIG1, USP4, ETFDH, TNRC6A, UBR3, MFGE8,
TUSC3, AFF1, BMPR1A, CDK17, KRT18, MTCH2, ACTG1, CPEB3, ZNRF1, SOS2, NDUFV3, PNISR, ACD, ELP4, ZNF431, GABPB2, ANKIB1, ANKRD23, PTGES2, USP40, SYAP1, USP34, TOP6BL, TBL1X, SLC25A13,
FBH1, TMEM165, RPS6KC1, NUSAP1, DZIP3, ZHX3, MINDY3, DENND4A, AARS1, GSE1, NSMAF, DSCAM, SCD, MEIS2, NIPBL, XRRA1, SH3BP5, MAPKAP1, MTHFR, NCAPG2, CFAP70, RELN, GFRA1, ST3GAL2, RPLP1,
ZNF251, UBL4A, AHI1, NFATC2, ADAM10, SLCO2B1, MICU1, SASH1, XIAP, WNK1, SECISBP2L, H3-3B, SMIM44, CTSD, LNPK, FAM13B, SLC39A9, HBG2, RIOK3, MORC3, KIF13A, TMTC2, BLVRB, MYO9A, RTN3,
P2RX1, PTBP3, NDUFA5, LOC112694756, BCL9L, GK5, DAG1, STRBP, CMBL, PCYOX1, LNPEP, EHBP1, RPS18, NPL, SERPINA2, RSBN1L, BPTF, MAPK1, BST2, KAT2B, PRPSAP1, ZFAND6, STMP1, RPS9, SPTBN1,
STXBP5, HSPA4, ZNF429, DENND4C, VWA8, CNST, PLCB1, CARS1, SLC38A1, MACO1, EPM2AIP1, H3C4, CLCN6, HOMER2, PDE3B, ERBB4, RSRP1, CENPF, MARK4, RPS3, ASAP1, FAM234A, RBM20, LLGL2, TRA2A,
GAPDH, AP1S2, RAB40C, SESN3, COL4A5, EIF4G3, H2BC8, CKAP2, MGA, MGST3, MINK1, ELOB, RPS6, GLCCI1, LCORL, GDA, SSX2IP, CAP1, PLAGL1, R3HDM2, ECHDC1, SLC30A9, POU6F2, ADARB1, ANGPT1,
HERC1, WARS1, CELF1, CNNM2, ZC3H6, DNAH14, KRT8, NBEAL1, FAM117A, UBB, DOCK11, TSLIG1, SIK2, SKA2, CCM2, RHD, ACSM3, CNOT10, LMBR1, SPG11, GDNF, PDE7A, LIMD1, ARL15, TYW1B,
ERC1, SESN2, AHNAK, ACAP2, FBXL20, USP20, COQ5, CBX5, MLLT10, ERV3-1, ADD3, HNRNPM, ZDHHC3, ABCC5, ABHD3, CERT1, THEM4, ACBD3, ATXN1, ABI1, ARHGAP28, CLYBL, DNAJB14, TMEM131, STX8,
FAXDC2, FBXL17, RPS24, ZBTB20, ARHGAP12, RABGAP1, CEP350, TSPAN5, KAT6A, SELENBP1, TXNIP, SPPL2A, GPR107, RAB10, EPS15, SRRM2, TTC19, BCAS3, ESR1, MED13, WDR7, EXOC6, TPGS2, ANXA7, DOCK9,
NCOA1, AGO3, SREBF2, SAMSN1, DLG1, CCDC32, NCOA3, UBAP1, HELZ, BCL7C, PRKACB, SS18L2, RPS8, PLEKHA6, AHCYL2, PHYKPL, PPP1R9B, BMPR2, KIF13B, HLCS, ZNF280B, EVI5, SFTPA2, MRPL13, UVRAG,
ABL1, YME1L1, FBXL5, ATP6V0A2, RPL30, ANO10, FTH1, ST3GAL3, RPS2, CEP250, TXK, STIL, COLGALT2, SLC24A3, EPB41, CLTC, CADM2, SENP6, NBAS, ATF6, PLD3, PI4KA, PHGDH, SP3, TNRC6C,
ABHD5, LRCH3, FER, UIMC1, ZDHHC20, FRYL, ASH1L, RAB11FIP3, GLE1, PDZD8, CHD9, ALAS2, POFUT3, MPHOSPH9, H2AC6, LRBA, PPP1R12B, RBFOX2, SCMH1, KDM4B, SPPL3, RBM26, SRPK2, PDS5A, C5AR1,
CLNS1A, KATNBL1, RABGAP1L, PGPEP1, TNKS, ARHGEF2, MCF2L2, SEPTIN6, SLF2, ACYP2, ARID4B, ZRANB2, UGGT2, CCDC88A, BMP2K, MTPN, PIAS1, PTEN, ARFGEF2, TPT1, PIGU, ATP6V1H, CPEB4, KDM6A, SERP1,
ZNF846, PPP3CB, MINDY2, RPLP0, FOXP1, TRAPPC9, GPATCH8, OGA, H2BC11, FGD6, MYCBP2, RPL13A, WDR27, USP54, NARS2, ATF5, LCA5L, VWDE, RBM28, NQO1, MON2, PCM1, SNRPA1, REDIC1, ITFG1,
TANK, MARF1, LPIN2, MPP2, LDAH, NUCKS1, SPTAN1, HERC4, PHTF2, ZKSCAN1, DNASE1, CBR4, EEF2, TCF7L2, LTN1, RNF157, RPL7A, ARL8B, DEK, DEPDC5, PBRM1, NPEPPS, FOXO3, ST8SIA6, PCBP2,
TANC2, COP1, VPS13C, SLC6A8, NPTN, PPP2R5C, H1-10, MBTPS1, ELAPOR2, COG4, PHIP, SPATS2, MED15, DMTF1, OSBPL8, BCL2L1, ZZZ3, TNRC6B, ANAPC16, RPL28, SCLT1, CTSB, ITM2B, MAPK8IP3, PDCD6IP,
NEB, APOLD1, ASAH1, CELSR2, SLC25A42, NEDD4, ANKRD28, BBX, XRN1, DCTN1, SDCCAG8, LAPTM4B, GLG1, PRPF38B, CPED1, RPS19, ZNF445, NIPSNAP2, IPO9, ADNP, SLMAP, INTS6L, DGCR2, UBE2H, CD63,
VPS13B, DNAJC1, STK24, PARD3, EVL, BBS4, PRKAR2B, MAP2K5, WDFY2, RPL37A, SWI5, TBC1D5, AHCTF1, DYNC2I1, TXNDC11, NFAT5, GPBP1L1, ABCA8, WSB1, IL10RB, RESF1, SRSF4, POU2F1, ENOSF1, PNPLA8,
PROS1, MAPRE2, RASSF3, FAM222B, SLC60A2, PHF21A, CLCN3, STAT5B, GOLGA1, APPBP2, IGF2R, ANKLE2, ZNF426, DNAAF3, CEP104, FCHSD2, POLR2A, TMEM50B, MPZL1, TENM1, SON, DCAF7, CD46, HECTD4

Down-regulated or lower (500):
ABCA7, ACACA, ACTN4, ADAMTS14, ADAMTS3, ADSS2, ADTRP, AGAP1, AGAP3, AIG1, AKR1A1, ALDH1A2, ANAPC5, ANK1, ANKRD11, ANKRD17, ANTXR2, ARF4, ARHGAP21, ARHGAP6, ARL6IP6, ASH2L, ASPM, ATAD3B, ATP2A2,
ATP2B1, ATP5F1B, ATP5MJ, ATXN2, BACH2, BAZ1A, BAZ2A, BCAT1, BCLAF1, BFAR, BHLHE40, BLTP2, BLTP3A, BRAF, BZW2, CALN1, CALR, CAPZB, CARD11, CATSPERB, CBL, CCSER2, CCT4, CD55, CDC123,
CDCP1, CDK6, CDKAL1, CDR2, CELF2, CEP170, CEP85, CEP85L, CERS6, CFAP161, CHD1L, CHD6, CHD7, CHST11, CLASP2, CLIP1, CMC4, CMPK1, CMSS1, CNKSR3, COA7, COG5, COMT, CORO2A, CRKL,
CSMD1, CSNK1A1, CTBP2, CUX1, DAPK1, DARS1, DCP1A, DDX10, DDX56, DHX30, DIAPH1, DLG5, DLK1, DNAJC2, DNAJC21, DNAJC5, DNAJC7, DNM2, DSG2, DYNC1H1, E2F3, EDEM3, EGLN1, EHMT1, EIF2B3,
EIF3A, EIF3H, EIF3I, EIF3J, EIF3M, EIF4G1, EIF5B, ENO1, ERGIC1, ESF1, ESRRA, ESRRB, EXOSC7, F2RL3, FAF1, FAM13A, FAM168A, FAM171A1, FAM178B, FANCI, FBXL13, FBXO46, FDPS, FGF13, FHIT,
FKBP5, FLNB, FLNC, FNDC3B, G3BP2, GALNT5, GATAD2A, GATAD2B, GBE1, GFOD1, GFPT1, GLYR1, GMPR, GNAQ, GNB1, GNPDA1, GOLGA2, GOLGA4, GOLPH3, GORASP2, GOSR1, GTF2I, GTF2IRD1, H2AZ2, HAT1,
HBE1, HDAC4, HEATR1, HECTD1, HIPK2, HIPK3, HMGCS1, HNRNPA2B1, HP1BP3, HPCAL1, HSP90AA1, HSP90B1, HSPA5, HSPA8, HSPA9, HSPB1, HSPD1, IBTK, IGF2BP1, IGF2BP2, IGF2BP3, IMMP2L, INO80, ISYNA1, ITGB3BP,
ITSN2, JARID2, KAZN, KCNQ5, KDM1A, KHDC4, KIF14, KIF18B, KIF1B, KIF2A, KIF4A, KMT2E, KPNB1, KSR1, KYAT1, LCLAT1, LDLR, LIN28B, LMNA, LRP5, LRP8, LRRC61, LRRC8B, LYRM4, MACC1,
MACF1, MAML2, MAP3K20, MAP3K5, MAP4, MAST2, MCAM, MCM4, MDH2, MDN1, MED12, MED27, MEF2C, METTL15, METTL8, MKLN1, MPHOSPH10, MRPS25, MSI2, MSN, MTDH, MTG2, MTHFD1L, MTREX, MUSK,
MVD, MXI1, MYADM, MYO18B, MYO1D, MYO3B, NAA25, NAE1, NCLN, NDC1, NDUFAF2, NEDD4L, NETO2, NFE2L2, NFIA, NFIB, NFX1, NKTR, NMU, NOC2L, NOL9, NPM1, NR3C1, NR6A1, NRDC,
NSUN2, NUDC, NUP153, NUP155, NUP160, NUP210, NVL, OCIAD1, OSBP, OSBPL3, P4HA1, P4HB, PA2G4, PABPC1, PABPC4, PAICS, PAIP1, PALS2, PCDH9, PCDHB16, PCSK6, PDE8A, PDIA6, PDPK1, PDSS1,
PDXK, PEAK1, PEX14, PGK1, PHF14, PHF19, PIBF1, PICALM, PIK3CB, PKP4, PLCL1, PLEKHM2, PLOD3, POLR1A, POLR1B, POLR3E, POMP, POTEF, PPARGC1B, PPIB, PPM1E, PPM1F, PPM1G, PPP2R5E, PPP4R3A,
PRDX5, PRKDC, PROC, PRPF40A, PRPSAP2, PRRC2C, PSMA1, PSMA3, PSMB2, PSMD14, PSMD5, PTGES3, PTK2, PTPN7, PTPRB, PTRH2, PTTG1IP, PUS7, RAB11FIP1, RAB18, RAB27A, RAB27B, RAD18, RAI14, RARS2,
RBM15, RBM33, RBMX, RBPJ, RCOR1, RCOR3, RERE, REV3L, RFC2, RHAG, RHBDD2, RHOA, RHOH, RICTOR, RIPOR3, RLF, RNASE3, RPL22, RPL32, RPN2, RPS6KB1, RRP12, RRP1B, RSL1D1, RTN4,
RUFY2, RUNX1, SAMD4A, SBF2, SBNO1, SCAI, SCAND3, SCAP, SCFD2, SDHAF3, SEC13, SEC24D, SEC63, SEH1L, SELENOF, SEMA4B, SERBP1, SETDB1, SF3A3, SFPQ, SH2B3, SIK3, SINHCAF, SKP1, SLAIN2,
SLC16A1, SLC19A1, SLC20A2, SLC25A15, SLC25A21, SLC2A3, SLC31A1, SLC35F2, SLC6A6, SMARCA4, SMARCC1, SMYD3, SND1, SORT1, SPAG9, SPATS2L, SPRED2, SPTLC2, SRMS, SRP72, SRPK1, SSBP3, ST6GAL1, STEAP1B, STIP1,
STK38, STRIP2, STRN3, STT3A, SUN1, SUPT3H, SUSD1, SYNJ2, SZRD1, TAC4, TASOR2, TBL1XR1, TCF20, TCP1, TEC, TENT2, TES, TFPI, TFR2, TFRC, THOC2, THRAP3, TIMP1, TLK1, TMEM116,
TMEM161B, TMEM41B, TMEM44, TMEM87A, TMF1, TMOD1, TNIK, TNPO2, TOX4, TPI1, TPM4, TRAF3, TRAK1, TRAP1, TRAPPC10, TRAPPC8, TRIM27, TRIT1, TRUB2, TSC22D2, TTC7B, TTL, TUBB, TUBB6, TXNRD1,
U2SURP, UBAC2, UBC, UBE2E1, UBE2G2, UBE2L3, UBE3A, UBE4B, UBN2, UCK2, UQCRC1, UQCRH, URB1, URB2, URM1, USP39, USP8, UTP20, VARS1, VKORC1L1, VOPP1, VPS13D, VRK1, WASF2, WDR12,
WDR45B, WNT5B, WWC2, XPO4, XPO7, XRCC2, XRCC5, YES1, YIF1B, YWHAE, YWHAG, ZBTB38, ZC3H13, ZC3HAV1, ZCCHC7, ZDHHC14, ZFPM2, ZFR, ZMYND8, ZNF106, ZNF3, ZNF346, ZNF804B, ZNRF3, ZYG11A

Set: K562 GSK1070916 10UM 24H
